CRCGN008_HEPG2_24H:A16
Homo sapiens, Harmonizome dataset Carcinogenome Chemical Perturbation Carcinogenicity Signatures

cimetidine 4.95 um perturbation at 24 h in HEPG2 (Carcinogenome)

Set type: small molecule perturbation
Association: gene-small molecule perturbation associations by differential expression of gene following small molecule perturbation
Measurement: gene expression by L1000 assay

Increased expression (146):
MYLK, TERT, CBR3, ARL4C, PHKA1, TAC4, CDCA4, CHAC1, RRS1, HEBP1, SLC75A1, CCNF, LOC122526780, WDTC1, CCL2, POLDIP2, TRIM13, STXBP2, HMBOX1, NPDC1, EXD3, OCA2, USP5, GIT1, ZBTB35,
CORO1A, HMGB3, PIH1D1, DOLPP1, FOXH1, RPUSD2, KRT5, SYP, INPP5E, NECAP2, KEL, MAP4K1, LDHB, COX6C, ZNF324B, TOR3A, LYPLA2, SDCBP, S1PR2, CERS2, PARM1, ATP1A3, HOXB3, INPP4B, PRPF4,
CPLX3, DGKH, NSDHL, POPDC3, CD81, SNCB, TRAPPC14, ZNF544, KRT14, TSPYL1, CS, SNCG, KCNF1, GSTT4, PRTN3, ZNF222, COL1A2, DSG3, PSMD11, GLRA2, KRT81, CLCN1, KCNAB3, TBCE, ZSCAN2,
ZBTB39, HRAS, ARR3, SMIM29, PLD2, CRYGC, NCAPD3, MAP1LC3C, AVPR1B, CARS1, DBH, SYNGR2, MBD1, REEP2, RECQL4, YTHDF1, RNF123, DMTN, ANXA2, ENTPD2, OXSR1, PSPN, CRAT, MTCH2, PYGO1,
SLC47A1, CDH22, RNF34, NKX6-1, TRIM11, RFTN1, NOC2L, TAAR5, KRT3, HTR1A, CKAP5, CHRFAM7A, CCDC57, TMEM41B, LPAR3, SLC35E2B, LYRM1, RRAGC, ASB6, R3HDM2, PPME1, CBARP, EZH2, SDHA, SEPHS2,
POMT1, HUNK, TP53TG5, GJD2, LETM1, ZNRF2, IPO13, PPP6R1, MSN, IFT22, CORT, CDK5R2, FOXP3, ARMC7, PADI1, PARD6A, POLM, HSD17B12, IQCC, GJA8, TIAM1

Decreased expression (144):
HAT1, TIMM9, PCNA, HMG20B, CASP7, FBXO7, RFC2, ICAM3, DDX3Y, NRIP1, CHIC2, FKBP10, LRPAP1, LILRB2, MAP3K8, NCF2, FCGR2A, C5AR1, BGLAP, TLR1, ITGAM, CHST15, CYRIA, GMPPA, FGR,
FLVCR2, COL5A1, LYRM4, ADAM9, TMEM39A, SESN1, MGMT, MARCHF1, FGGY, CCR1, TBXAS1, BRD7, GSTT1, PPP2R5E, CLTB, GRAMD2B, SAR1B, MN1, IFI30, TMEM185B, ABCG1, SERPINH1, CLMN, ABAT, GSTT2B,
CYBB, GIMAP6, GABPA, FBXW11, RNF130, NLRP4, EMC8, RASA2, ARAP2, ADAP2, STX11, HSD17B11, STK16, RHOC, TMEM123, LILRA2, PDE1A, FCGR2B, CBX4, TNF, NRGN, BCR, SKI, PLBD1, MRPS14,
PER3, TAB2, BMP4, CPEB3, TNFSF12-TNFSF13, ARRB2, TIE1, EPPK1, BOLA1, SLC12A8, HOOK3, SLC11A1, CMC2, CD55, DCSTAMP, MEX3D, FHIT, SFMBT1, BAX, SAMSN1, LPL, SLC37A1, SDC2, PRR7, DCLRE1B,
ATG101, ANXA9, LILRA6, ZFP30, HCK, GAS7, ZNF280D, MTX1, MYO1F, BCHE, YAP1, RAP1A, SMARCD2, EIF2AK3, GTF3C3, ZFYVE16, ZC3H7A, WDR44, SLC6A12, GPHN, LYVE1, ATAD2B, SLC25A12, SEPTIN8, CAMK1D,
BTK, ADGRL1, CD93, EXOC5, MCM5, NEK7, TNFSF4, GPATCH2L, MS4A4A, LSM7, SPI1, LILRB1, KCTD20, ELP4, MARCHF3, LCP2, ALOX15, PILRA, TNFAIP6
